Organism: Homo sapiens
Source: Harmonizome dataset LINCS L1000 CMAP Signatures of Differentially Expressed Genes for Small Molecules
Set type: small molecule perturbation
Association: gene-small molecule associations by differential expression of gene following small molecule perturbation
Measurement: gene expression by L1000 assay

Increased expression (82):
- FTH1 (ferritin heavy chain 1)
- PHGDH (phosphoglycerate dehydrogenase)
- LRRC59 (leucine rich repeat containing 59)
- DDIT4 (DNA damage inducible transcript 4)
- GDF15 (growth differentiation factor 15)
- MAGEA6 (MAGE family member A6)
- YRDC (yrdC N6-threonylcarbamoyltransferase domain containing)
- DDIT3 (DNA damage inducible transcript 3)
- COL15A1 (collagen type XV alpha 1 chain)
- EIF4EBP1 (eukaryotic translation initiation factor 4E binding protein 1)
- SRPRA (SRP receptor subunit alpha)
- MMP3 (matrix metallopeptidase 3)
- OSER1 (oxidative stress responsive serine rich 1)
- SPP1 (secreted phosphoprotein 1)
- ETS1 (ETS proto-oncogene 1, transcription factor)
- HMGA2 (high mobility group AT-hook 2)
- CXCL8 (C-X-C motif chemokine ligand 8)
- TF (transferrin)
- BCAT1 (branched chain amino acid transaminase 1)
- EIF4A1 (eukaryotic translation initiation factor 4A1)
- WIPI1 (WD repeat domain, phosphoinositide interacting 1)
- EMP3 (epithelial membrane protein 3 (MAM blood group))
- MXI1 (MAX interactor 1, dimerization protein)
- ANPEP (alanyl aminopeptidase, membrane)
- EIF2AK3 (eukaryotic translation initiation factor 2 alpha kinase 3)
- MMP1 (matrix metallopeptidase 1)
- MMP12 (matrix metallopeptidase 12)
- MIR22HG (MIR22 host gene)
- FMO1 (flavin containing dimethylaniline monoxygenase 1)
- SLC7A11 (solute carrier family 7 member 11)
- BAG3 (BAG cochaperone 3)
- CAPN2 (calpain 2)
- COPA (coat protein complex I subunit alpha)
- TXNL4B (thioredoxin like 4B)
- GOT1 (glutamic-oxaloacetic transaminase 1)
- HSPA13 (heat shock protein family A (Hsp70) member 13)
- NANS (N-acetylneuraminate synthase)
- SRGN (serglycin)
- HSPA5 (heat shock protein family A (Hsp70) member 5)
- PLAT (plasminogen activator, tissue type)
- EGR1 (early growth response 1)
- FKBP11 (FKBP prolyl isomerase 11)
- MICAL2 (microtubule associated monooxygenase, calponin and LIM domain containing 2)
- CHAC1 (ChaC glutathione specific gamma-glutamylcyclotransferase 1)
- STK10 (serine/threonine kinase 10)
- UFM1 (ubiquitin fold modifier 1)
- P4HB (prolyl 4-hydroxylase subunit beta)
- WARS1 (tryptophanyl-tRNA synthetase 1)
- STAR (steroidogenic acute regulatory protein)
- HERPUD1 (homocysteine inducible ER protein with ubiquitin like domain 1)
- SLC7A1 (solute carrier family 7 member 1)
- SLC47A1 (solute carrier family 47 member 1)
- ASNS (asparagine synthetase (glutamine-hydrolyzing))
- GOLT1B (golgi transport 1B)
- H2BC12 (H2B clustered histone 12)
- SHMT2 (serine hydroxymethyltransferase 2)
- CREB3L1 (cAMP responsive element binding protein 3 like 1)
- MMP10 (matrix metallopeptidase 10)
- 1060P11.3
- DNAJB9 (DnaJ heat shock protein family (Hsp40) member B9)
- PLOD2 (procollagen-lysine,2-oxoglutarate 5-dioxygenase 2)
- IGHM (immunoglobulin heavy constant mu)
- HLA-DQA1 (major histocompatibility complex, class II, DQ alpha 1)
- GCLM (glutamate-cysteine ligase modifier subunit)
- CEBPB (CCAAT enhancer binding protein beta)
- SLC3A2 (solute carrier family 3 member 2)
- HMOX1 (heme oxygenase 1)
- SQSTM1 (sequestosome 1)
- JMJD6 (jumonji domain containing 6, arginine demethylase and lysine hydroxylase)
- HSPA6 (heat shock protein family A (Hsp70) member 6)
- PPP1R15A (protein phosphatase 1 regulatory subunit 15A)
- LTF (lactotransferrin)
- MTHFD2 (methylenetetrahydrofolate dehydrogenase (NADP+ dependent) 2, methenyltetrahydrofolate cyclohydrolase)
- IGKV4-1 (immunoglobulin kappa variable 4-1)
- PLAUR (plasminogen activator, urokinase receptor)
- MAGEA3 (MAGE family member A3)
- NIBAN1 (niban apoptosis regulator 1)
- FOSL1 (FOS like 1, AP-1 transcription factor subunit)
- TMT1A (thiol methyltransferase 1A)
- WNT5A (Wnt family member 5A)
- SLC39A14 (solute carrier family 39 member 14)
- IFRD1 (interferon related developmental regulator 1)

Decreased expression (115):
- ACTC1 (actin alpha cardiac muscle 1)
- ADH1B (alcohol dehydrogenase 1B (class I), beta polypeptide)
- ANOS1 (anosmin 1)
- ATP1B1 (ATPase Na+/K+ transporting subunit beta 1)
- ATP9A (ATPase phospholipid transporting 9A)
- BACH2 (BACH transcriptional regulator 2)
- BIK (BCL2 interacting killer)
- BTBD3 (BTB domain containing 3)
- C1QA (complement C1q A chain)
- C1QB (complement C1q B chain)
- CARHSP1 (calcium regulated heat stable protein 1)
- CCNA2 (cyclin A2)
- CD24 (CD24 molecule)
- CD69 (CD69 molecule)
- CDC20 (cell division cycle 20)
- CDC42 (cell division cycle 42)
- CDH1 (cadherin 1)
- CELF2 (CUGBP Elav-like family member 2)
- CEMIP (cell migration inducing hyaluronidase 1)
- CEP68 (centrosomal protein 68)
- CLSTN1 (calsyntenin 1)
- COLEC12 (collectin subfamily member 12)
- CSNK1E (casein kinase 1 epsilon)
- CTBP1 (C-terminal binding protein 1)
- CXCL12 (C-X-C motif chemokine ligand 12)
- CXCR4 (C-X-C motif chemokine receptor 4)
- DAAM1 (dishevelled associated activator of morphogenesis 1)
- DBI (diazepam binding inhibitor, acyl-CoA binding protein)
- DCK (deoxycytidine kinase)
- DCLK1 (doublecortin like kinase 1)
- DDX17 (DEAD-box helicase 17)
- EFEMP1 (EGF-like fibulin extracellular matrix protein 1)
- EPB41L4B (erythrocyte membrane protein band 4.1 like 4B)
- EPHA3 (EPH receptor A3)
- ETFB (electron transfer flavoprotein subunit beta)
- EYA1 (EYA transcriptional coactivator and phosphatase 1)
- FABP5 (fatty acid binding protein 5)
- FABP7 (fatty acid binding protein 7)
- FBLN1 (fibulin 1)
- FDFT1 (farnesyl-diphosphate farnesyltransferase 1)
- FEZ1 (fasciculation and elongation protein zeta 1)
- FHL1 (four and a half LIM domains 1)
- FSTL1 (follistatin like 1)
- FXYD3 (FXYD domain containing ion transport regulator 3)
- FZD7 (frizzled class receptor 7)
- GLRX (glutaredoxin)
- GLUL (glutamate-ammonia ligase)
- GPM6A (glycoprotein M6A)
- HACD3 (3-hydroxyacyl-CoA dehydratase 3)
- HMGB3 (high mobility group box 3)
- HPGD (15-hydroxyprostaglandin dehydrogenase)
- INSM1 (INSM transcriptional repressor 1)
- JPT1 (Jupiter microtubule associated homolog 1)
- JPT2 (Jupiter microtubule associated homolog 2)
- KIF2C (kinesin family member 2C)
- LGALS3BP (galectin 3 binding protein)
- LMNB1 (lamin B1)
- LPIN1 (lipin 1)
- MARCKSL1 (MARCKS like 1)
- MEOX2 (mesenchyme homeobox 2)
- MMD (monocyte to macrophage differentiation associated)
- MN1 (MN1 proto-oncogene, transcriptional regulator)
- MSMO1 (methylsterol monooxygenase 1)
- MYB (MYB proto-oncogene, transcription factor)
- MYO10 (myosin X)
- MYO5C (myosin VC)
- MYO6 (myosin VI)
- NDUFA3 (NADH:ubiquinone oxidoreductase subunit A3)
- NLGN4X (neuroligin 4 X-linked)
- NREP (neuronal regeneration related protein)
- NYNRIN (NYN domain and retroviral integrase containing)
- OLFML3 (olfactomedin like 3)
- PAFAH1B3 (platelet activating factor acetylhydrolase 1b catalytic subunit 3)
- PCNA (proliferating cell nuclear antigen)
- PIK3C2B (phosphatidylinositol-4-phosphate 3-kinase catalytic subunit type 2 beta)
- PIK3R3 (phosphoinositide-3-kinase regulatory subunit 3)
- PLCB4 (phospholipase C beta 4)
- PLXNB2 (plexin B2)
- PRKAR2B (protein kinase cAMP-dependent type II regulatory subunit beta)
- PRKCB (protein kinase C beta)
- PROM1 (prominin 1)
- PSD3 (pleckstrin and Sec7 domain containing 3)
- PTMA (prothymosin alpha)
- PTOV1 (PTOV1 extended AT-hook containing adaptor protein)
- PXDN (peroxidasin)
- RUFY3 (RUN and FYVE domain containing 3)
- SALL2 (spalt like transcription factor 2)
- SCD (stearoyl-CoA desaturase)
- SELENOW (selenoprotein W)
- SEPTIN11 (septin 11)
- SMARCE1 (SWI/SNF related BAF chromatin remodeling complex subunit E1)
- SMPDL3A (sphingomyelin phosphodiesterase acid like 3A)
- SOX11 (SRY-box transcription factor 11)
- SOX2 (SRY-box transcription factor 2)
- STK39 (serine/threonine kinase 39)
- STMN1 (stathmin 1)
- TBC1D16 (TBC1 domain family member 16)
- TCF4 (transcription factor 4)
- TIMP3 (TIMP metallopeptidase inhibitor 3)
- TLE1 (TLE family member 1, transcriptional corepressor)
- TMSB15B (thymosin beta 15B)
- TMX4 (thioredoxin related transmembrane protein 4)
- TOP2A (DNA topoisomerase II alpha)
- TOX (thymocyte selection associated high mobility group box)
- TOX3 (TOX high mobility group box family member 3)
- TRIB2 (tribbles pseudokinase 2)
- TSPAN13 (tetraspanin 13)
- TSPAN3 (tetraspanin 3)
- TUBB3 (tubulin beta 3 class III)
- TYMS (thymidylate synthetase)
- UBE2C (ubiquitin conjugating enzyme E2 C)
- VCAM1 (vascular cell adhesion molecule 1)
- VCAN (versican)
- ZNF185 (zinc finger protein 185 with LIM domain)
- ZSCAN18 (zinc finger and SCAN domain containing 18)

Gene list: BRD-A15010982_10006350_NEU_24.0_h_10.0_um
